Organism: Homo sapiens
Source: Enrichr library LINCS L1000 Chem Pert
Set type: genes differentially expressed after treatment with a drug or compound
Resource: https://clue.io/

Up-regulated or higher (59):
TPP1, CCN2, TIMP3, S100P, COMP, BHLHE41, THBS1, INHBA, HMGA1, CSGALNACT1, APOL1, GABARAPL1, ELL2, TSPAN13, PERP, LAMA3, ID4, DUSP6, TM9SF3, CPB1, GABRP, IVNS1ABP, ITGB5, SFRP4, ACTN1,
CD55, VNN1, IRS1, DAB2, MT1G, ATP9A, MAFF, ESR1, TNFRSF21, XIST, PENK, OSR2, GRWD1, PRSS23, TXNIP, TRIM2, DNAJC12, TFF1, AGR2, CFI, MARCKS, GRN, RAB13, MARCHF8, MYOF,
PDCD4, CCDC92, WDTC1, GREM1, ITGBL1, DSP, MAP7, KRT19, JAG1

Down-regulated or lower (42):
- AGT (angiotensinogen)
- AK4 (adenylate kinase 4)
- ALDH3A1 (aldehyde dehydrogenase 3 family member A1)
- BIN1 (bridging integrator 1)
- BNIP3 (BCL2 interacting protein 3)
- CCDC86 (coiled-coil domain containing 86)
- CORO1A (coronin 1A)
- CX3CR1 (C-X3-C motif chemokine receptor 1)
- DBI (diazepam binding inhibitor, acyl-CoA binding protein)
- FABP5 (fatty acid binding protein 5)
- GNAS (GNAS complex locus)
- GPI (glucose-6-phosphate isomerase)
- HILPDA (hypoxia inducible lipid droplet associated)
- HMGCS1 (3-hydroxy-3-methylglutaryl-CoA synthase 1)
- HOPX (HOP homeobox)
- HSPA14 (heat shock protein family A (Hsp70) member 14)
- HSPA8 (heat shock protein family A (Hsp70) member 8)
- LDHB (lactate dehydrogenase B)
- LMO4 (LIM domain only 4)
- LTF (lactotransferrin)
- MAPKAPK3 (MAPK activated protein kinase 3)
- MKNK2 (MAPK interacting serine/threonine kinase 2)
- MLLT11 (MLLT11 transcription factor 7 cofactor)
- MYBPC1 (myosin binding protein C1)
- NOL3 (nucleolar protein 3)
- PLAAT3 (phospholipase A and acyltransferase 3)
- PLN (phospholamban)
- PLOD2 (procollagen-lysine,2-oxoglutarate 5-dioxygenase 2)
- POLR2I (RNA polymerase II subunit I)
- PTN (pleiotrophin)
- RGS1 (regulator of G protein signaling 1)
- RPS4Y1 (ribosomal protein S4 Y-linked 1)
- RUBCNL (rubicon like autophagy enhancer)
- SFN (stratifin)
- SOBP (sine oculis binding protein homolog)
- TFRC (transferrin receptor)
- TNNC1 (troponin C1, slow skeletal and cardiac type)
- TNS3 (tensin 3)
- TTN (titin)
- USP13 (ubiquitin specific peptidase 13)
- XAF1 (XIAP associated factor 1)
- ZNF91 (zinc finger protein 91)

Set: LJP008 PC3 24H-GSK-1059615-0.37
